Organism: Homo sapiens
Source: Harmonizome dataset CMAP Signatures of Differentially Expressed Genes for Small Molecules
Set type: small molecule perturbation
Association: gene-small molecule associations by differential expression of gene following small molecule perturbation
Measurement: gene expression by microarray

Increased expression (99):
- ACO2 (aconitase 2)
- AMN (amnion associated transmembrane protein)
- ANGPTL4 (angiopoietin like 4)
- ARK2N (arkadia (RNF111) N-terminal like PKA signaling regulator 2N)
- ARVCF (ARVCF delta catenin family member)
- B9D1 (B9 domain containing 1)
- BATF (basic leucine zipper ATF-like transcription factor)
- BCL2A1 (BCL2 related protein A1)
- BMP2 (bone morphogenetic protein 2)
- CALCR (calcitonin receptor)
- CD79A (CD79a molecule)
- CDH15 (cadherin 15)
- CHRNA1 (cholinergic receptor nicotinic alpha 1 subunit)
- CHRNA2 (cholinergic receptor nicotinic alpha 2 subunit)
- CHRNA3 (cholinergic receptor nicotinic alpha 3 subunit)
- COL1A2 (collagen type I alpha 2 chain)
- COPZ2 (coat protein complex I subunit zeta 2)
- CWH43 (cell wall biogenesis 43 C-terminal homolog)
- DDIT4 (DNA damage inducible transcript 4)
- DDX11 (DEAD/H-box helicase 11)
- DMBT1 (deleted in malignant brain tumors 1)
- EML2 (EMAP like 2)
- ENG (endoglin)
- EPX (eosinophil peroxidase)
- EXOG (exo/endonuclease G)
- FASLG (Fas ligand)
- FOXO4 (forkhead box O4)
- GFI1 (growth factor independent 1 transcriptional repressor)
- GJA4 (gap junction protein alpha 4)
- GPLD1 (glycosylphosphatidylinositol specific phospholipase D1)
- GPR137 (G protein-coupled receptor 137)
- GPR161 (G protein-coupled receptor 161)
- GRAMD1B (GRAM domain containing 1B)
- GRK4 (G protein-coupled receptor kinase 4)
- HERPUD1 (homocysteine inducible ER protein with ubiquitin like domain 1)
- HOMER3 (homer scaffold protein 3)
- IDH2 (isocitrate dehydrogenase (NADP(+)) 2)
- IDS (iduronate 2-sulfatase)
- IFNA14 (interferon alpha 14)
- IGF1 (insulin like growth factor 1)
- IL17RC (interleukin 17 receptor C)
- IL32 (interleukin 32)
- IL36G (interleukin 36 gamma)
- ING1 (inhibitor of growth family member 1)
- IRF4 (interferon regulatory factor 4)
- ITGA7 (integrin subunit alpha 7)
- KDM4B (lysine demethylase 4B)
- KLF1 (KLF transcription factor 1)
- KLF13 (KLF transcription factor 13)
- KREMEN2 (kringle containing transmembrane protein 2)
- LGALS9 (galectin 9)
- LSS (lanosterol synthase)
- MAP2K5 (mitogen-activated protein kinase kinase 5)
- MBD2 (methyl-CpG binding domain protein 2)
- MEF2D (myocyte enhancer factor 2D)
- MFAP2 (microfibril associated protein 2)
- MOG (myelin oligodendrocyte glycoprotein)
- MRC2 (mannose receptor C-type 2)
- N4BP1 (NEDD4 binding protein 1)
- NDUFAF5 (NADH:ubiquinone oxidoreductase complex assembly factor 5)
- NF1 (neurofibromin 1)
- NUDT7 (nudix hydrolase 7)
- OSMR (oncostatin M receptor)
- PBX2 (PBX homeobox 2)
- PCBP3 (poly(rC) binding protein 3)
- PDE12 (phosphodiesterase 12)
- PDE4B (phosphodiesterase 4B)
- PDK4 (pyruvate dehydrogenase kinase 4)
- PDPN (podoplanin)
- PIK3IP1 (phosphoinositide-3-kinase interacting protein 1)
- PRKCI (protein kinase C iota)
- PYY (peptide YY)
- RAB26 (RAB26, member RAS oncogene family)
- RELB (RELB proto-oncogene, NF-kB subunit)
- RGS5 (regulator of G protein signaling 5)
- RHAG (Rh associated glycoprotein)
- SAYSD1 (SAYSVFN motif domain containing 1)
- SDHB (succinate dehydrogenase complex iron sulfur subunit B)
- SELL (selectin L)
- SEMA4D (semaphorin 4D)
- SEMA4F (ssemaphorin 4F)
- SEMA5A (semaphorin 5A)
- SEMA7A (semaphorin 7A (JohnMiltonHagen blood group))
- SFI1 (SFI1 centrin binding protein)
- SH2D3A (SH2 domain containing 3A)
- SLC45A2 (solute carrier family 45 member 2)
- SLC49A3 (solute carrier family 49 member 3)
- SRPK3 (SRSF protein kinase 3)
- SRSF7 (serine and arginine rich splicing factor 7)
- STC1 (stanniocalcin 1)
- TAT (tyrosine aminotransferase)
- TBC1D30 (TBC1 domain family member 30)
- TCP10L3 (t-complex 10 like 3 (pseudogene))
- TFEB (transcription factor EB)
- TNFSF4 (TNF superfamily member 4)
- TRIM29 (tripartite motif containing 29)
- UCHL1 (ubiquitin C-terminal hydrolase L1)
- WT1 (WT1 transcription factor)
- ZNF362 (zinc finger protein 362)

Decreased expression (98):
ADGRL2, ADTRP, AEN, AGMAT, ALOX12P2, ALPK1, APBB1, ARC, CA9, CABYR, CACNG4, CBX8, CDON, CES3, CHRNA10, CNTNAP3B, COBL, CPA4, CPAP, CREB5, DAGLA, DENND2D, DGKE, DNAJC28, DOK5,
EGFL7, EHF, EPHA4, ERN2, ETV6, EYA4, FBXL7, FBXO46, FOXC1, GBP2, GNAT2, GNL3LP1, H1-3, H3C3, H4C1, HOXA2, HOXC4, HROB, HSD17B1, IFI6, INCENP, ITIH2, KIFC3, KMT5A, LHPP,
LMO2, LMTK2, LRRK1, MAGEH1, MAK, MAP3K7CL, MMP3, MMP9, MOXD1, MRAS, NEK11, NIPAL2, NT5DC3, ODF2, OPRPN, OR1D2, OTULINL, PDE8B, PLBD1, PMCH, PWAR5, RASL11B, RPGRIP1L, RPRM, SERPINI1,
SLC2A9, SLC66A1, SLC68A1, SLN, SMA4, SPACA9, SPTLC3, SSTR5, ST6GALNAC5, SYCP2, TAF15, TAOK1, TBKBP1, TFCP2L1, TIPARP, TMEM212, TNFSF12, TPCN1, YPEL1, ZBTB3, ZCWPW1, ZMAT5, ZNF749

Gene list: 0173570-0000-3693
